Organism: Homo sapiens
Source: CM4AI KOLF21J CRISPRi Gene Perturbation Atlas, Harmonizome

Up-regulated genes (256):
SAMD5, C1QL2, SAT2, PRR22, C7orf78, LY6G6D, ITGB7, LMX1A, CD8B, CHODL, CAVIN2, ZNF430, PI16, LOXL3, CNTNAP3, CBFA2T3, CSF1R, TMEM151A, RUNX3, TTC24, MPPED1, SRL, MT1M, LONP2, CELA2A,
GRTP1, FAM151A, GPR6, MEPE, LMF1, OR4M2, DLL4, GUCY2D, RBM48, HPR, NMUR2, OR10AG1, SEL1L2, SERF2, NAPSA, TSPAN8, CIMAP1C, F5, CTSF, CCNI2, TMEM225B, TM4SF19, SSBP4, GLRA3, NANOS1,
RNF148, TBXT, RNF166, ACHE, C1orf141, LSM7, A3GALT2, KCNK4, BARX2, CHRNA6, TMEM89, APOC2, DNAJB7, LY6S, PCDHGB1, EXOC3L1, ABO, ANKRD30B, FRG2C, HOPX, PRSS37, PTX3, FADD, PCDHGA7, LOXL4,
SNPH, PRR18, RTN2, ST8SIA4, VWA7, KCNK2, TEX19, CD163L1, UGT1A9, IP6K1, OR2B6, SLC7A6, SPATA46, C16orf54, NOTCH2NLB, NXPH3, FAM177B, BEND2, ZMYND15, KRTAP13-4, ZFP28, ERICH6, SLC22A14, STING1, WNT4,
TMEM40, LRRK2, KLK11, LGALSL, CCL2, GGT1, TEX12, GNMT, MS4A4A, ADGRD1, KLHL31, PPP1R3G, ZNF341, OR2A12, PNMA6F, SIAH3, FAM240C, FITM1, SPATA31F3, UNC50, CLUL1, RPS16, HNRNPDL, RBM4B, SHE,
NOTCH4, ZNF534, PPFIA1, C9orf152, UNC45B, USHBP1, MRPL53, NXPH4, IGIP, RBP4, KCNJ9, DOK7, PLGLB2, GLYATL1B, CLEC19A, ITPRID1, RPS15A, FNDC11, MB, PARVG, B3GNT8, TMED5, TRIM62, USP32, ALG10B,
ARHGAP8, AKAP14, ROBO4, GFI1, SPART, OVCH1, TSHZ1, HRG, SIGLEC11, NPR3, ZNF750, FANCI, BRIX1, OPRK1, ANXA8, RERG, SSTR1, SCN10A, GREM1, TMEM212, CCDC190, PGR, EVPLL, PTEN, RBFA,
PTH1R, PRODH2, TRIM29, S100A3, RPS9, ACE2, RORB, TMEM31, SAA4, VTCN1, RPL30, EPCIP, CABP4, TSGA13, LECT2, C9orf57, NAT16, TUBA3D, ADTRP, PAX5, PTGS2, MGAM2, ANP32B, DMRT1, GUCY1A1,
CACNG8, SMIM31, GNAS, HIF3A, UBE3D, SPATA31G1, OLFML1, UNC93A, OR56A4, VNN2, PRDM12, ICAM4, CYP27B1, GAD2, RPS8, SFRP4, FGD3, EEF1A1, FXYD2, SULT2B1, ZNF471, CASQ2, CCL17, VSX1, HIPK4,
GPR50, CCDC83, GRXCR2, CRTC3, GGTA1, UBE2C, KLK7, PCDHA1, GOLGA8K, SLC46A3, MPZL2, REN, ODF2, LRG1, MAG, PAX8, TH, SMLR1, RCVRN, GNLY, CD47, RPE65, PTH2, EXOC3L4, TMEM121B,
TMPRSS12, CNKSR2, CPLX1, PRDM7, TMEM176A, ABCA13

Silenced gene: FAN1
